# GPR123 knockdown 96h HA1E

Organism: Homo sapiens
Source: Enrichr library L1000 Kinase and GPCR Perturbations
Set type: genes differentially expressed after knockdown, knockout, mutation or overexpression of the named gene
Resource: https://clue.io/

Up-regulated or higher (300):
FOXK2, PNLIP, H3-4, MAGEL2, ATXN3L, FTH1P5, URB2, CYP2W1, CNOT4, PIWIL1, GABRG3, NEB, CLCN4, LSM5, FBN2, SNRNP200, RPS3A, DHRS7B, PPP1R3A, LOC730227, SERINC3, SLCO5A1, UNC93A, TBC1D8B, UTS2,
CHRDL1, PCNX2, POU1F1, PRKD3, TLR6, FEV, GPR22, TUBG1, TRMT44, SIK1, IRS4, KPNA3, UCP3, GLRA1, ZNF576, ZNF391, TTLL5, OR2B6, BPIFA1, PISD, SHANK2, ARMH3, GGCX, EMC9, H4C7,
DELEC1, ZNF484, ANKH, CERS4, GP6, MFAP1, RIN3, CDKL5, COQ8A, GPC3, MED14, CHRNB3, CYLC1, TBC1D10B, MED12, CCDC88A, ZNF41, SPG7, MAGIX, ALX3, PLAGL2, RPL9, SPO11, TOMM34, STEAP1,
ELSPBP1, ZNF355P, GEMIN7, CRCP, LOC100131298, FBXO40, DCP2, NDUFS1, TBX1, FAM163A, ICMT, AMELX, RARS2, TMEM222, ADAMTS20, ZNF442, PDE6H, KRT81, KLHL36, AMMECR1, RNF24, RNF2, ZNF407, RAVER2, NACA2,
GLP1R, GNRH2, ZNF780B, PLA2G2E, JAKMIP2, CHRND, PTDSS1, PPY, ID2, IKZF4, RASGRP2, MTOR, CDH3, NHERF2, GPN2, GNL3L, FRMPD1, ZNF471, KCNAB3, PHF8, SHBG, ASB4, RPL37, SLC25A46, HERC1,
MYO15A, ERC2-IT1, NANS, MEG3, TEX261, DENND4A, CHRNB1, ATP1B4, HTR7P1, TBC1D22A, GP5, DHRS11, TSPAN2, FLAD1, GH2, MAGEB4, ATG13, TRAV8-3, TRPC5, MYOM1, IL12B, SNHG3, MOS, ATXN7L3B, SLC6A6,
KANK3, MDFI, GLI3, RBP3, CILK1, RPS28, SLC44A1, CATR1, OR52A1, SPATA2L, DPYSL4, CHIC2, TTTY2, NPY2R, LLPH, DOCK3, CRYGC, THRB, HOXD9, PKD2L2, AP4S1, LOC100127886, USP2, MYH2, RAI2,
MLNR, CDY1, ALDOAP2, PCDHA5, IFT54, HES2, FGD1, CNTN5, INSL3, MCF2L, SNORA21, ZFY, KNL1, CLN6, CST3, IRGQ, RPL3, MINDY2, MRPS18C, SCD, GDNF, LTC4S, POGLUT1, NLGN4Y, SPATA31C2,
PTTG2, FLJ21369, RHD, UBC, LENEP, LOC282997, SLC8A1, PTH, PDE12, IRGC, PNPLA2, OR1F2P, PAX3, ANKRD34C, LOC100131510, SKP2, EFCAB6, GFRA2, PDE6C, MAMLD1, HLA-C, GNL3LP1, MFSD12, CELA2A, HOXA4,
ELAC2, CLCA3P, SIGLEC5, ACSL3, REL, HIF3A, FOXO4, CPA1, TMF1, HCRTR1, GCM2, ACTB, OSGEP, OR10C1, PDE1C, IFNA8, PAX9, IRF2BP1, LCP1, PPIAL4A, PGM5, RPL27, ADAM20, ISOC1, ST3GAL4,
GTF2A1, FAM13C, PRM1, AP4E1, LPAR2, LAMA1, KCNJ13, ZNF254, LOC1720, CDKN2B, CACNG1, CABIN1, CNTNAP3B, LRTM1, FZD9, ITGB1, AGBL3, MACO1, MED31, H2BC11, SSTR1, FOXD3, AQR, LRP12, CASS4,
ANKRD36BP2, ZNF614, ASMT, KIF1C, MUSK, DOP1B, TES, ASMTL-AS1, IGHV5-78, FOXL1, IFNA6, BRINP2, NXF2, DOT1L, KCNC3, BAMBI, DBF4B, SHC1, CDKL1, USP53, LOC51145, OLFM1, GOLIM4, KLK14, KLHL1

Down-regulated or lower (300):
AASDHPPT, ABCG4, ABL2, ACADVL, ACTG2, ACTR1B, ADAMTS2, AFM, AIMP1, ALKBH4, ALLC, ANXA2, APBA1, APBB3, APEX1, APOBEC3G, APOL2, APOL6, APTX, ARMC7, ARMC8, ASPHD1, ATP1B1, BABAM1, BAZ2B,
BBS1, BCAS4, BRIP1, C1orf21, C1R, C2CD5, C9, CACNB3, CAMP, CAPN5, CCN1, CCT5, CDK1, CEMIP2, CFB, CKAP2, CLCN2, CLEC1B, CLSTN3, COIL, COLQ, COPS2, COPS6, CRABP2, CST1,
CST4, CUEDC2, CXCR6, CYB5R4, CYP2B6, CYP2C19, CYP3A43, DAO, DCTN6, DDAH1, DDX18, DDX47, DESI1, DIDO1, DIS3, DKFZP434C153, DLG1, DMD, DNASE2, DOCK1, DOCK2, DOCK9, DVL2, DYM, EGFL6,
ELL, ENGASE, ENOSF1, ENPP4, ERAP1, EXOSC2, FAM114A2, FAM149A, FAM174C, FAM204A, FASLG, FGB, FGF3, FGF6, FILIP1L, FKBP4, FOXM1, FRS3, FSTL1, FTCD, GAS2L1, GCGR, GFM1, GNPTAB, GPR45,
GRHPR, HEMK1, HERC6, HGD, HGH1, HLA-B, HMGXB3, HMMR, HNRNPA3, HOXC4, HPF1, HPSE, HTR7, IFI6, IHH, IL3, INHBC, INPP4A, INVS, IRAK4, IRF4, IRF7, ITFG2, JUND, KANK1,
KAT8, KCNA3, KCNAB2, KLF12, KLKB1, KNTC1, KREMEN2, KRIT1, KRT31, KRT85, KSR1, LARP7, LAX1, LDHB, LGALS1, LIME1, LLGL2, LMAN2, LOC100127972, LOC100505650, LOC100508797, LOC79999, LPA, LRCH3, LRP1,
LYRM1, MACROD1, MAGEH1, MED7, METTL4, MOGS, MPPE1, MRPL28, MRPS18B, MSN, MUC1, MUS81, MYBPC3, MYO1B, NACA, NCDN, NDUFA13, NDUFA9, NEK1, NFATC2IP, NGDN, NHERF4, NME1, NOL6, NPC1,
NPTX2, NT5E, NUP54, OR1G1, OR2S2, P2RX3, PA2G4, PADI1, PAFAH1B1, PARP12, PARPBP, PARVA, PCGF1, PCID2, PDHB, PFN1, PIN1, PKP3, PLA2G3, PLEKHA5, POLR2E, PON1, PPFIA3, PPIB, PPP4R3B,
PRKAB1, PROCR, PRPSAP1, PTCH1, PTGDR, PTPN3, PTPN6, PUM3, PXDN, RAB26, RABGAP1L, RABL3, RAD51D, RAN, RBX1, RCL1, RECK, RECQL5, REX1BD, RFXANK, RND3, RNF208, RNF34, RNFT1, RPL13P5,
RRP7A, RTN4, SBSPON, SCARB2, SDHAF1, SH2D1A, SH3BP5, SHPK, SIT1, SLC1A5, SLC25A12, SLC25A17, SLC2A2, SMAD9, SMARCC2, SMC1A, SMG9, SPP2, SPRING1, SSBP1, ST7L, STK38, STRADA, STX2, SUPT7L,
SYNGR4, TAGLN, TAS2R14, TAS2R7, TAX1BP3, TBX2, TDRD7, TGIF1, THTPA, TM4SF1, TOLLIP, TOMM40, TRAP1, TRIB3, TRPM3, TUBA1A, TUBD1, TUBG2, TYMS, UBA3, ULK1, UMPS, UPB1, UTP18, VAMP4,
VCAN, VIM, VPS35L, VPS52, VSIG10, VWA7, VWA8, WDR46, WDR59, WIZ, YOD1, ZBTB6, ZCCHC10, ZEB1, ZFP64, ZMYM1, ZNF14, ZNF174, ZNF175, ZNF185, ZNF384, ZNF639, ZNF75D, ZNF839, ZWINT
